Gene set: MCF7 TOREMIFENE CITRATE 10UM 24H
Species: Homo sapiens
Database: Enrichr library Sciplex Drug Perturbation Signatures 2025
Set type: genes differentially expressed after treatment with a drug or compound
Resource: https://jaspar.elixir.no/

Up-regulated or higher (499):
LURAP1L, GTF2IRD1, GULP1, GOLGA3, ZMYM2, PBX1, BRD3, HILPDA, HABP4, SMG1, N4BP2L2, CHMP2B, MLXIP, NFE2L1, TTC6, CHFR, RAB11FIP1, TCERG1, RPS19, HECTD4, ITSN2, DMGDH, AMBRA1, CCDC146, TNRC6B,
SLA2, PIK3C2A, HDGFL3, CHD6, H2AC6, PRRC2C, TCF20, RNF213, NRDC, USP33, TRAPPC8, TYW1, KTN1, CACNA1C, HSPB1, RABL6, SARS2, FGF13, DTNA, NCOR1, FOXK2, PAPOLG, GNS, TMTC2, EIF4EBP1,
SQLE, BRWD1, NBEA, TESK2, PPFIA1, RAB6A, GALNTL6, CNPY2, GOLGA8B, PLCXD3, FBXL5, GATAD1, ST3GAL1, LTBR, MIA3, KLHL24, SLC9A1, RALGAPA2, PCLO, ZXDC, DYNC1LI2, LOC112694756, ARFGEF2, COPA, FAM120A,
NEK8, MAP4, TRIM37, EEF1A2, LARP1B, NQO1, WASHC4, FAM174B, SEC24D, PRKD2, SCD, CNST, MACROH2A1, SMAD3, COX4I1, ACACA, DPYD, USP32, RNF216, MAVS, ANO10, ABCC1, PRSS8, TMEM87A, ECI1,
IDH1, BCAS3, PPP1R12B, DDX5, WNK1, UBQLN1, PACS1, CPEB3, HMGCS1, SLC38A10, MEAF6, FNIP1, RNF19A, PPT1, PTPRK, MCU, ABI2, MUSK, VIRMA, LDLR, UNKL, SLX4IP, FUT8, FASN, CAPZA2,
TRPS1, BCL2L11, DIDO1, MTUS1, MON2, GFPT1, PCMTD1, PHLDA3, ASS1, PGM2L1, KAZN, RPL28, TMEM258, APBB2, DAND5, LPP, REV1, HM13, DIP2A, KDM5B, PMM2, ST8SIA6, SPTSSB, NAV1, DENND4A,
ARID4B, COA1, ATP6V0A2, IWS1, ABCC5, LRBA, GMDS, ANKS1B, MSI2, MAP3K2, CLDN3, SPATS2L, DHCR7, PDLIM5, TMEM117, VPS53, GNB1, FBXL17, CALM1, GRIK5, HS6ST3, RAB27B, SREBF2, CTSH, ELF4,
CLIP1, CENATAC, RPS6KB1, PDHX, ATP9A, NUP210L, WDFY2, ANK3, UBE2H, TNFRSF1A, NCOA7, ATP1B1, CCNL2, PCED1B, KANK1, CLEC16A, MAP1B, ERMP1, KLF6, LPIN1, APP, HSPA5, MORF4L2, CHD4, FNBP1,
IARS1, TRPM7, HMGCR, EIF1, CTNNA3, MGLL, ATP2B1, DYNC1H1, IER5L, NPLOC4, FTL, PNN, USP48, P4HB, COPB1, PRPF3, SMG5, SEC24A, TOGARAM1, PAWR, TNFRSF11B, ANKRD12, MED13, DAAM1, ACTG1,
SLC2A13, LARP4B, EIF4G3, SQSTM1, INSIG1, GPR137C, AHCYL2, FAM193B, PTPN21, RASEF, HIF1A, PRKCH, COP1, MACC1, S100A14, PPM1H, ZZEF1, FTH1, NEBL, TC2N, ERBB4, PHLPP2, ARSD, AARS1, SAMD12,
PJA2, TAF7, PHF3, KCTD20, ECPAS, ABCC3, FOXK1, KIAA1549, SLC22A23, LGALS3, MXD4, PAPSS2, HOOK2, RGS6, ARRB1, COG6, SOX4, CASK, UBC, CAPN7, CRY1, YIPF2, KDM4C, VCP, USP37,
LRMDA, EXT1, SNX27, GOLGA2, RNF115, TTC3, FDPS, ARHGEF28, ZYG11B, SEC23A, HERC1, UTRN, SEC16A, SOS2, ARHGAP18, RPS9, SLC25A13, TACC2, MMAB, PER3, SLC20A2, WIPI1, QPRT, DRAM1, MAPK8,
SUCLA2, PRDM2, UACA, PLCB1, NRP1, FARP1, RUFY2, TMC4, MYO1B, CERCAM, EPB41L5, PBRM1, CYRIB, PSPC1, GDF15, SEPTIN6, RAB3D, PSMG2, PLIN4, PIAS1, MAP7, TBK1, IDI1, IRF2BP2, EFL1,
FHIT, SFMBT2, PPFIBP1, SEC63, PFDN4, SERINC5, SNTB2, GLG1, ZNF106, USP15, RRBP1, SND1, SPTBN1, TMEM65, CD58, MAL2, BCAS4, ANKIB1, CATSPERB, RPL35, DENND1B, GATAD2A, RBM47, RBM39, PARD3B,
GAN, THRB, CCDC91, XPO6, ATXN2, CNOT6L, EPRS1, FOXN3, THEM6, ENPP1, NFE2L2, UBE2E1, USP3, TRAFD1, RGS17, KYNU, PRPSAP1, SPIRE1, CUX1, NKTR, RPL21, RPS21, TANC2, TBC1D9, DIP2B,
SLC25A29, ZFAND6, CCDC83, PHGDH, KRT18, RPS5, CNNM2, MLPH, TOP6BL, YARS1, MICU2, MAP3K5, ACTR3C, FAM107B, KIF5B, IQGAP1, COG5, SMYD3, HEXA, SEC31A, PDE8A, MAPK8IP3, PGCKA1, TKT, CTNND2,
TIAM2, FHIP1A, CDK4, ANAPC16, TRIP12, ATOSA, XPOT, TAOK3, RANBP10, COBLL1, BMERB1, ABCA12, OGDH, ASAP1, PTPN12, PI4KA, FOXP1, CKAP4, ERC2, AUTS2, EXOSC1, EEF2, RPS6KA5, RBL2, JUN,
ANKRD17, RALGAPB, SETX, SLC17A5, ERRFI1, HNRNPC, NINL, SGMS1, GAPVD1, RAB7A, XIAP, CTBP2, RPL15, RARG, USP34, RNF43, CAMKMT, ELF3, WWP1, MAZ, TRIM56, GART, GOLGA1, ARCN1, DNAH14,
SRRM2, STXBP5, PALLD, SLC41A2, GREB1L, PLEKHM2, PLK2, BCLAF3, SCFD2, UBTF, SLC3A2, SYT1, AGAP1, GOLGA4, RBM17, MACROD2, EIF2AK3, NCOA3, FOXO3, ZDHHC7, CLTA, MDM4, CFAP97D1, LUC7L, MVD,
ZKSCAN1, VPS13B, SPAG9, ABLIM1, KMT2A, DST, TSC22D2, FDFT1, PSMD6, RERE, NIPBL, UBE2K, ITCH, H2BC5, RSRC2, ACSS2, ARHGAP12, PSMB4, RAPH1, MYO9A, RBPJ, ARFGEF3, NEO1, SYTL2

Down-regulated or lower (500):
ABHD2, ABTB2, ACBD6, ACTN4, ADAMTS19, ADI1, AFAP1, AGO3, AGR2, ALDH6A1, AMZ1, AP2M1, AP2S1, APPBP2, AREG, AREL1, ARHGAP1, ARHGAP24, ARHGEF12, ARID1B, ARID2, ARSG, ARTN, ASPM, ASTN2,
ASXL1, ATAD2, ATP11C, ATP13A2, ATP2A3, ATP2B4, ATP5MF, ATXN7, ATXN7L1, AURKA, B4GALT1, BARD1, BASP1, BAZ2B, BCL2, BCL7A, BDP1, BIRC6, BMP7, BPTF, BRCA1, BRCA2, BRI3BP, BRIP1, BRK1,
BSG, BTBD9, CA12, CACNG4, CADM1, CALCR, CALR, CAMK1D, CANX, CAPZA1, CAV1, CBX5, CCDC170, CCDC47, CCN5, CCND1, CCNI, CCT5, CD47, CD81, CD9, CELSR1, CENPP, CEP89, CHCHD3,
CIZ1, CKAP5, CLPTM1, CMIP, CMSS1, CNOT10, COL4A5, COX6C, COX8A, COXFA4, CPA6, CRIM1, CSDE1, CSE1L, CTSD, CXXC5, DCAF7, DCDC2, DDAH1, DDB2, DDX6, DEPDC1B, DGKE, DHTKD1, DHX57,
DLC1, DLG5, DNA2, DNAAF5, DNAAF9, DNAJC1, DNAJC11, DNM1L, DNM2, DNMBP, DOK7, DROSHA, DSCAM, DSPP, DTD1, ECE1, EHBP1, EIF2B3, EIF3B, EIF4B, EIF4G1, EIF4G2, ELAPOR1, ELK4, ELP2,
EMP2, ENO1, EPHA4, EPS15L1, ERBB3, ERC1, ESR1, ESYT1, ETF1, EVL, EXOC4, FAM168A, FAM234A, FANCA, FANCC, FBXO11, FERMT2, FGF12, FLNA, FLNB, FMN1, FREM2, FRS2, FRYL, FUS,
FXYD3, FZR1, GAPDH, GATA3, GATAD2B, GCC2, GEN1, GFRA1, GIT2, GNA12, GNA14, GNAQ, GNAS, GNB2, GNPDA1, GPATCH2, GPC6, GPHN, GPR137, GPRC5A, GREB1, GSE1, GTF3C1, H1-10, H2AZ2,
H3-3B, HACD3, HECW2, HELLS, HIVEP3, HLA-E, HLCS, HMCN1, HMGB1, HMMR, HNRNPA1, HNRNPAB, HNRNPD, HNRNPU, HNRNPUL1, HS3ST3A1, HSP90AA1, HSP90AB1, IFI27, IFI6, IFITM3, IGF1R, IGFBP4, IGSF1, IMMP2L,
INHBA, INO80, INPP4B, INTS2, IRS1, ITFG1, ITGB4, ITM2B, JARID2, JPT1, KANSL1, KAT6B, KCTD3, KIAA1671, KIF11, KRT19, KRT8, L2HGDH, LARGE1, LDLRAD4, LEO1, LGALS12, LGALS3BP, LMAN2, LMBR1,
LNPEP, LPCAT1, LRP10, LRP1B, LTBP1, LY6E, LYPD6, MACF1, MAGI3, MALRD1, MAML3, MAN1A1, MAP3K13, MAP4K4, MARCHF7, MAST4, MDM2, MED13L, MED15, MED27, MGAT5, MGP, MIS18BP1, MKI67, MREG,
MSH3, MYB, MYL6, MYO16, MYO1E, MYOF, MZT2A, NBEAL1, NCAM2, NCOA2, NECAB1, NECTIN2, NEMF, NFAT5, NFATC2IP, NHERF1, NME1, NOLC1, NOS1AP, NOTCH2, NPEPPS, NR2F2, NR3C1, NRG3, NRIP1,
NSD2, NT5C2, NT5C3A, NT5DC1, NTN1, NUCKS1, NUMB, NUP155, NUP210, NXNL2, OCIAD1, OSBPL10, PABPC1, PARD6B, PARK7, PARN, PBX3, PCBP3, PDIA6, PERP, PGR, PHACTR4, PHB2, PHF14, PHIP,
PIGB, PIGL, PIGM, PIK3CB, PIK3R1, PISD, PITPNC1, PKP4, PLOD2, PLXDC2, PLXNA4, PMEPA1, POLK, POLR1A, POLR2A, POLR2L, POTEF, PPDPF, PPM1B, PPM1G, PPM1L, PPP1CA, PPP1R12A, PPP2R5C, PPP2R5E,
PPP4R1, PPP6R2, PRKCE, PRKCSH, PRKDC, PRR11, PRSS23, PSMA7, PTBP3, PTGES3, PTPN1, PTPRA, PTPRF, PTPRG, PUS7, RAB10, RAB11FIP3, RAB31, RAD21, RAD51B, RAD51C, RANBP17, RAP1A, RAP1GDS1, RARA,
RASSF8, RBM14-RBM4, RCOR1, RERG, RFWD3, RFX7, RGS3, RHBDD2, RHOBTB3, RHPN2, RMND1, RMND5B, RNASE1, RPL12, RPL29, RPL30, RPL31, RPL32, RPL4, RPL6, RPL7A, RPLP2, RPS14, RPS2, RPS20,
RPS25, RPS3, RPS6, RREB1, RSL1D1, RTN4, SAP30BP, SAPCD2, SCAF11, SCUBE2, SDC1, SDK1, SEMA3C, SEMA4B, SEPTIN9, SET, SF3B3, SFI1, SFXN1, SFXN2, SH3BP5, SIK3, SIN3A, SIPA1L1, SIPA1L3,
SKA2, SLC16A6, SLC19A1, SLC1A5, SLC24A3, SLC38A1, SLC39A6, SLC43A2, SLC7A1, SLC7A2, SLTM, SMC4, SMCHD1, SMIM44, SMURF1, SNX29, SPATS2, SPIDR, SREBF1, SRPK1, SRSF7, SSH2, SSR4, STARD7, STRBP,
SUCLG2, SULF2, SYAP1, SYNGR2, TAGLN2, TENM3, TET2, TEX14, TFAP2C, TFDP2, TFF1, TGFB2, THADA, THBS1, THOC7, THSD4, TIAM1, TJP1, TLK2, TMBIM6, TMCC1, TMED10, TMED8, TMEM164, TMEM184C,
TMEM245, TMOD3, TMPRSS4, TNPO2, TOP1, TOPBP1, TP53, TPD52L1, TPM3, TPM4, TPX2, TRAPPC9, TRIM25, TRIM33, TRIP11, TTC7A, TUBA1B, TUBB, TUBD1, UBE2E2, UBE2G1, UBXN7, UGDH, USP25, VAV2,
VCL, VEZT, VPS72, WAPL, WDR36, WDR59, WWC1, WWOX, XBP1, XKR6, XPO1, XPR1, XRCC5, XYLT1, YWHAB, YWHAG, YWHAZ, ZFP64, ZMYND8, ZNF148, ZNF217, ZNF609, ZNF83, ZNRF3, ZRANB3
